Organism: Homo sapiens
Source: Harmonizome dataset Tahoe Therapeutics Tahoe 100M Perturbation Atlas
Set type: drug perturbation
Association: gene-drug perturbation associations by differential expression of gene following drug perturbation
Measurement: gene expression by RNA-seq

Increased expression (100):
- HSP90AB1 (heat shock protein 90 alpha family class B member 1)
- FN1 (fibronectin 1)
- NAMPT (nicotinamide phosphoribosyltransferase)
- PGK1 (phosphoglycerate kinase 1)
- ASPH (aspartate beta-hydroxylase)
- YWHAG (tyrosine 3-monooxygenase/tryptophan 5-monooxygenase activation protein gamma)
- HIVEP3 (HIVEP zinc finger 3)
- ENO1 (enolase 1)
- HILPDA (hypoxia inducible lipid droplet associated)
- LEF1 (lymphoid enhancer binding factor 1)
- CD109 (CD109 molecule)
- CDC73 (cell division cycle 73)
- FMNL2 (formin like 2)
- SCD (stearoyl-CoA desaturase)
- NUP58 (nucleoporin 58)
- VGF (VGF nerve growth factor inducible)
- KMT2C (lysine methyltransferase 2C)
- PTPN12 (protein tyrosine phosphatase non-receptor type 12)
- PKM (pyruvate kinase M1/2)
- PRELID2 (PRELI domain containing 2)
- DCT (dopachrome tautomerase)
- COPA (coat protein complex I subunit alpha)
- UBR5 (ubiquitin protein ligase E3 component n-recognin 5)
- PDIA3 (protein disulfide isomerase family A member 3)
- PPFIA4 (PPFI scaffold protein A4)
- KIRREL1 (kirre like nephrin family adhesion molecule 1)
- DST (dystonin)
- MYH9 (myosin heavy chain 9)
- TMEM178B (transmembrane protein 178B)
- SERPINE2 (serpin family E member 2)
- PHF21A (PHD finger protein 21A)
- FBXO7 (F-box protein 7)
- EEF2 (eukaryotic translation elongation factor 2)
- EGLN1 (egl-9 family hypoxia inducible factor 1)
- LDHA (lactate dehydrogenase A)
- SPTBN1 (spectrin beta, non-erythrocytic 1)
- RPL3 (ribosomal protein L3)
- NUCKS1 (nuclear casein kinase and cyclin dependent kinase substrate 1)
- AKAP12 (A-kinase anchoring protein 12)
- SRRM2 (serine/arginine repetitive matrix 2)
- TIMP3 (TIMP metallopeptidase inhibitor 3)
- NAV2 (neuron navigator 2)
- PLOD2 (procollagen-lysine,2-oxoglutarate 5-dioxygenase 2)
- HSP90B1 (heat shock protein 90 beta family member 1)
- ARRDC3 (arrestin domain containing 3)
- PDIA4 (protein disulfide isomerase family A member 4)
- PPP1R15A (protein phosphatase 1 regulatory subunit 15A)
- CHSY1 (chondroitin sulfate synthase 1)
- HNRNPA1 (heterogeneous nuclear ribonucleoprotein A1)
- ACSL3 (acyl-CoA synthetase long chain family member 3)
- SPRED1 (sprouty related EVH1 domain containing 1)
- ANXA5 (annexin A5)
- TPR (translocated promoter region, nuclear basket protein)
- FYN (FYN proto-oncogene, Src family tyrosine kinase)
- HIF1A (hypoxia inducible factor 1 subunit alpha)
- INPP4B (inositol polyphosphate-4-phosphatase type II B)
- GBE1 (1,4-alpha-glucan branching enzyme 1)
- SFTPA2 (surfactant protein A2)
- PPFIBP1 (PPFIB scaffold protein 1)
- ATP1A4 (ATPase Na+/K+ transporting subunit alpha 4)
- NFE2L1 (NFE2 like bZIP transcription factor 1)
- CTTNBP2 (cortactin binding protein 2)
- IGFBP5 (insulin like growth factor binding protein 5)
- NAP1L1 (nucleosome assembly protein 1 like 1)
- PTTG1IP (PTTG1 interacting protein)
- KLF10 (KLF transcription factor 10)
- LOC112694756 (uncharaterized LOC112694756)
- TANC1 (tetratricopeptide repeat, ankyrin repeat and coiled-coil containing 1)
- PDK3 (pyruvate dehydrogenase kinase 3)
- PTPRJ (protein tyrosine phosphatase receptor type J)
- YWHAZ (tyrosine 3-monooxygenase/tryptophan 5-monooxygenase activation protein zeta)
- RNF145 (ring finger protein 145)
- SETBP1 (SET binding protein 1)
- CALR (calreticulin)
- TPI1 (triosephosphate isomerase 1)
- BNIP3 (BCL2 interacting protein 3)
- EIF4H (eukaryotic translation initiation factor 4H)
- RBMS3 (RNA binding motif single stranded interacting protein 3)
- MKI67 (marker of proliferation Ki-67)
- ZNF292 (zinc finger protein 292)
- CABIN1 (calcineurin binding protein 1)
- CD44 (CD44 molecule (IN blood group))
- PPME1 (protein phosphatase methylesterase 1)
- FRMD6 (FERM domain containing 6)
- RPL4 (ribosomal protein L4)
- CHD1L (chromodomain helicase DNA binding protein 1 like)
- XPO1 (exportin 1)
- PITPNC1 (phosphatidylinositol transfer protein cytoplasmic 1)
- SEPTIN9 (septin 9)
- NBAS (NBAS subunit of NRZ tethering complex)
- MKRN1 (makorin ring finger protein 1)
- ERO1A (endoplasmic reticulum oxidoreductase 1 alpha)
- TANC2 (tetratricopeptide repeat, ankyrin repeat and coiled-coil containing 2)
- MACF1 (microtubule actin crosslinking factor 1)
- NPM1 (nucleophosmin 1)
- SREK1 (splicing regulatory glutamic acid and lysine rich protein 1)
- AHR (aryl hydrocarbon receptor)
- MYOF (myoferlin)
- SSBP3 (single stranded DNA binding protein 3)
- MDM2 (MDM2 proto-oncogene)

Decreased expression (100):
GAPDH, EGR1, NPAS2, FMN1, NDRG1, IER3, GDF15, IFRD1, POLR2A, PRKRIP1, TMTC2, IGFBP3, GPC6, NLGN1, RPLP1, FUS, ACTG1, RAB7A, NPR2, FOSB, KDM5B, SLC5A3, WSB1, DCBLD2, LOC102724023,
FTL, BRAF, LRRC23, MYO1E, SEC24A, RNF19A, ATF6, FRMD4A, CPED1, VCL, NPC1, TNNC1, MRPS6, IFI16, MACROD2, ARIH1, PAX3, DENND1A, ZSWIM6, COL19A1, MAGI2, PDLIM5, TBC1D22A, ASH1L, TNRC6B,
CUX1, PTCHD4, SEMA3A, RUNX1, FRMD5, ABL2, RHEB, SCFD2, GTF2B, RPL35A, MKLN1, OSMR, ITPR2, NBEAL1, NFKBIZ, PLCB1, ADNP, ANKRD28, SLC9A1, HMCN1, TLE4, FOS, JUN, BTG1, IMMP2L,
NASP, BZW2, CDK14, MMP16, NRCAM, GOLGB1, SPDYA, TFRC, IRF2BP2, NCOA7, RLF, MMP14, TAS2R14, FTH1, EGLN3, MDGA2, SMYD3, CDH19, INTS6, EHBP1, VPS13B, NUFIP2, CEMIP2, OPHN1, ATXN7L1

Gene list: Flumatinib (mesylate)_C32
Flumatinib (mesylate) perturbation in C32 cell line (Tahoe Therapeutics)
